# LJP009 A549 24H-GSK-2334470-10

Organism: Homo sapiens
Source: Enrichr library LINCS L1000 Chem Pert
Set type: genes differentially expressed after treatment with a drug or compound
Resource: https://clue.io/

Up-regulated or higher (17):
- CD9 (CD9 molecule)
- EFEMP1 (EGF-like fibulin extracellular matrix protein 1)
- FDFT1 (farnesyl-diphosphate farnesyltransferase 1)
- FTH1 (ferritin heavy chain 1)
- GSN (gelsolin)
- IGFBP7 (insulin like growth factor binding protein 7)
- INSIG1 (insulin induced gene 1)
- IRS2 (insulin receptor substrate 2)
- MSLN (mesothelin)
- NT5E (5'-nucleotidase ecto)
- NUPR1 (nuclear protein 1, transcriptional regulator)
- PLCB1 (phospholipase C beta 1)
- PTPRK (protein tyrosine phosphatase receptor type K)
- SDC4 (syndecan 4)
- SQLE (squalene epoxidase)
- TCF7L1 (transcription factor 7 like 1)
- TRIM2 (tripartite motif containing 2)

Down-regulated or lower (12):
- AURKA (aurora kinase A)
- CDH2 (cadherin 2)
- COL5A1 (collagen type V alpha 1 chain)
- CXCL8 (C-X-C motif chemokine ligand 8)
- DIO2 (iodothyronine deiodinase 2)
- FKBP14 (FKBP prolyl isomerase 14)
- IGFBP3 (insulin like growth factor binding protein 3)
- KRT10 (keratin 10)
- NPR3 (natriuretic peptide receptor 3)
- PPIF (peptidylprolyl isomerase F)
- PSPH (phosphoserine phosphatase)
- S100A7 (S100 calcium binding protein A7)
